# Dorzolamide (hydrochloride)_C32

Organism: Homo sapiens
Source: Harmonizome dataset Tahoe Therapeutics Tahoe 100M Perturbation Atlas
Set type: drug perturbation
Association: gene-drug perturbation associations by differential expression of gene following drug perturbation
Measurement: gene expression by RNA-seq

Dorzolamide (hydrochloride) perturbation in C32 cell line (Tahoe Therapeutics)

Increased expression (100):
- ERO1A (endoplasmic reticulum oxidoreductase 1 alpha)
- GAPDH (glyceraldehyde-3-phosphate dehydrogenase)
- VGF (VGF nerve growth factor inducible)
- HSP90B1 (heat shock protein 90 beta family member 1)
- HILPDA (hypoxia inducible lipid droplet associated)
- TPR (translocated promoter region, nuclear basket protein)
- CDC73 (cell division cycle 73)
- EIF4H (eukaryotic translation initiation factor 4H)
- TPT1 (tumor protein, translationally-controlled 1)
- MDM2 (MDM2 proto-oncogene)
- HSPA5 (heat shock protein family A (Hsp70) member 5)
- EGLN1 (egl-9 family hypoxia inducible factor 1)
- VIM (vimentin)
- RBM39 (RNA binding motif protein 39)
- ESYT2 (extended synaptotagmin 2)
- AKAP12 (A-kinase anchoring protein 12)
- FMNL2 (formin like 2)
- TAC4 (tachykinin precursor 4)
- PDIA4 (protein disulfide isomerase family A member 4)
- PTK2 (protein tyrosine kinase 2)
- SSBP2 (single stranded DNA binding protein 2)
- RRBP1 (ribosome binding protein 1)
- CD109 (CD109 molecule)
- NAMPT (nicotinamide phosphoribosyltransferase)
- PHF21A (PHD finger protein 21A)
- CALR (calreticulin)
- HELZ (helicase with zinc finger)
- KDM3A (lysine demethylase 3A)
- GOLGA4 (golgin A4)
- ENO1 (enolase 1)
- VGLL4 (vestigial like family member 4)
- IFRD1 (interferon related developmental regulator 1)
- PJA2 (praja ring finger ubiquitin ligase 2)
- ZNF292 (zinc finger protein 292)
- FYN (FYN proto-oncogene, Src family tyrosine kinase)
- ICAM1 (intercellular adhesion molecule 1)
- MARCHF6 (membrane associated ring-CH-type finger 6)
- ZFAND3 (zinc finger AN1-type containing 3)
- NT5C3A (5'-nucleotidase, cytosolic IIIA)
- ACSL3 (acyl-CoA synthetase long chain family member 3)
- ADM (adrenomedullin)
- NIPBL (NIPBL cohesin loading factor)
- MED13L (mediator complex subunit 13L)
- NPM1 (nucleophosmin 1)
- IER3 (immediate early response 3)
- WDR45B (WD repeat domain 45B)
- FNDC3B (fibronectin type III domain containing 3B)
- FOXJ3 (forkhead box J3)
- B4GALT5 (beta-1,4-galactosyltransferase 5)
- NFAT5 (nuclear factor of activated T cells 5)
- SPTBN1 (spectrin beta, non-erythrocytic 1)
- ZC3H7A (zinc finger CCCH-type containing 7A)
- HLA-B (major histocompatibility complex, class I, B)
- RICTOR (RPTOR independent companion of MTOR complex 2)
- PITPNC1 (phosphatidylinositol transfer protein cytoplasmic 1)
- RPL4 (ribosomal protein L4)
- DYRK1A (dual specificity tyrosine phosphorylation regulated kinase 1A)
- RBPJ (recombination signal binding protein for immunoglobulin kappa J region)
- UBR5 (ubiquitin protein ligase E3 component n-recognin 5)
- CERT1 (ceramide transporter 1)
- PYGB (glycogen phosphorylase B)
- HOOK2 (hook microtubule tethering protein 2)
- PABPC1 (poly(A) binding protein cytoplasmic 1)
- EIF1 (eukaryotic translation initiation factor 1)
- ANXA5 (annexin A5)
- TM4SF1 (transmembrane 4 L six family member 1)
- PIK3C3 (phosphatidylinositol 3-kinase catalytic subunit type 3)
- CHSY1 (chondroitin sulfate synthase 1)
- LMO7 (LIM domain 7)
- UBE2O (ubiquitin conjugating enzyme E2 O)
- MXI1 (MAX interactor 1, dimerization protein)
- NPEPPS (aminopeptidase puromycin sensitive)
- MACF1 (microtubule actin crosslinking factor 1)
- RLF (RLF zinc finger)
- TNKS (tankyrase)
- ARL6IP1 (ARL6 interacting reticulophagy regulator 1)
- HBP1 (HMG-box transcription factor 1)
- FUS (FUS DNA/RNA binding protein)
- OGA (O-GlcNAcase)
- ZMYND8 (zinc finger MYND-type containing 8)
- HIF1A (hypoxia inducible factor 1 subunit alpha)
- FLNB (filamin B)
- MKLN1 (muskelin 1)
- RAB6A (RAB6A, member RAS oncogene family)
- ST3GAL6 (ST3 beta-galactoside alpha-2,3-sialyltransferase 6)
- KDM6A (lysine demethylase 6A)
- NEDD4L (NEDD4 like E3 ubiquitin protein ligase)
- EEF1A1 (eukaryotic translation elongation factor 1 alpha 1)
- EIF4B (eukaryotic translation initiation factor 4B)
- TFRC (transferrin receptor)
- NPR2 (natriuretic peptide receptor 2)
- NR3C1 (nuclear receptor subfamily 3 group C member 1)
- EIF3E (eukaryotic translation initiation factor 3 subunit E)
- BNIP3 (BCL2 interacting protein 3)
- SEC63 (SEC63 protein translocation regulator)
- S100A6 (S100 calcium binding protein A6)
- TMEM123 (transmembrane protein 123)
- WDR43 (WD repeat domain 43)
- PPP2R5E (protein phosphatase 2 regulatory subunit B'epsilon)
- LIFR (LIF receptor subunit alpha)

Decreased expression (100):
- FN1 (fibronectin 1)
- IMMP2L (inner mitochondrial membrane peptidase subunit 2)
- MAGI2 (membrane associated guanylate kinase, WW and PDZ domain containing 2)
- GPC6 (glypican 6)
- MDGA2 (MAM domain containing glycosylphosphatidylinositol anchor 2)
- NLGN1 (neuroligin 1)
- FMN1 (formin 1)
- MT2A (metallothionein 2A)
- COL19A1 (collagen type XIX alpha 1 chain)
- IGFBP5 (insulin like growth factor binding protein 5)
- DCBLD2 (discoidin, CUB and LCCL domain containing 2)
- IGFBP3 (insulin like growth factor binding protein 3)
- NPAS2 (neuronal PAS domain protein 2)
- EGR1 (early growth response 1)
- PHC2 (polyhomeotic homolog 2)
- TMSB10 (thymosin beta 10)
- TNNC1 (troponin C1, slow skeletal and cardiac type)
- PCDH7 (protocadherin 7)
- TMTC2 (transmembrane O-mannosyltransferase targeting cadherins 2)
- FRMD4A (FERM domain containing 4A)
- PDE10A (phosphodiesterase 10A)
- PHLDA1 (pleckstrin homology like domain family A member 1)
- NPC1 (NPC intracellular cholesterol transporter 1)
- VCL (vinculin)
- EHBP1 (EH domain binding protein 1)
- ATP1A4 (ATPase Na+/K+ transporting subunit alpha 4)
- EXOC4 (exocyst complex component 4)
- CD74 (CD74 molecule)
- MMP16 (matrix metallopeptidase 16)
- WWTR1 (WW domain containing transcription regulator 1)
- CALD1 (caldesmon 1)
- CTTNBP2 (cortactin binding protein 2)
- ST6GALNAC3 (ST6 N-acetylgalactosaminide alpha-2,6-sialyltransferase 3)
- ZBTB20 (zinc finger and BTB domain containing 20)
- MRPS6 (mitochondrial ribosomal protein S6)
- NAV3 (neuron navigator 3)
- PLCB1 (phospholipase C beta 1)
- AKAP9 (A-kinase anchoring protein 9)
- RPS3 (ribosomal protein S3)
- TAGLN2 (transgelin 2)
- ITPR1 (inositol 1,4,5-trisphosphate receptor type 1)
- RPL37A (ribosomal protein L37a)
- CPED1 (cadherin like and PC-esterase domain containing 1)
- OXR1 (oxidation resistance 1)
- PAX3 (paired box 3)
- NBEA (neurobeachin)
- NHSL1 (NHS like 1)
- LRMDA (leucine rich melanocyte differentiation associated)
- RPS19 (ribosomal protein S19)
- DDIT4 (DNA damage inducible transcript 4)
- AHCYL2 (adenosylhomocysteinase like 2)
- LINGO2 (leucine rich repeat and Ig domain containing 2)
- BRAF (B-Raf proto-oncogene, serine/threonine kinase)
- SCFD2 (sec1 family domain containing 2)
- GHR (growth hormone receptor)
- SEMA3A (semaphorin 3A)
- RUNX1 (RUNX family transcription factor 1)
- HMCN1 (hemicentin 1)
- ACTN1 (actinin alpha 1)
- TRIM2 (tripartite motif containing 2)
- IGF2BP3 (insulin like growth factor 2 mRNA binding protein 3)
- CAMSAP2 (calmodulin regulated spectrin associated protein family member 2)
- TPI1 (triosephosphate isomerase 1)
- MITF (melanocyte inducing transcription factor)
- EBF1 (EBF transcription factor 1)
- ENO2 (enolase 2)
- DCT (dopachrome tautomerase)
- SOX5 (SRY-box transcription factor 5)
- SERPINE2 (serpin family E member 2)
- STRIP2 (striatin interacting protein 2)
- LAMB1 (laminin subunit beta 1)
- MACROD2 (mono-ADP ribosylhydrolase 2)
- SPRED2 (sprouty related EVH1 domain containing 2)
- SEM1 (SEM1 26S proteasome subunit)
- FHIT (fragile histidine triad diadenosine triphosphatase)
- ZFYVE16 (zinc finger FYVE-type containing 16)
- MCTP1 (multiple C2 and transmembrane domain containing 1)
- CAPZB (capping actin protein of muscle Z-line subunit beta)
- ITGB3BP (integrin subunit beta 3 binding protein)
- NAV1 (neuron navigator 1)
- RPS12 (ribosomal protein S12)
- PHLPP1 (PH domain and leucine rich repeat protein phosphatase 1)
- SETBP1 (SET binding protein 1)
- RBFOX2 (RNA binding fox-1 homolog 2)
- RANBP17 (RAN binding protein 17)
- RPL19 (ribosomal protein L19)
- ZNF644 (zinc finger protein 644)
- GMDS (GDP-mannose 4,6-dehydratase)
- FNDC3A (fibronectin type III domain containing 3A)
- GULP1 (GULP PTB domain containing engulfment adaptor 1)
- GRIK5 (glutamate ionotropic receptor kainate type subunit 5)
- KHDRBS3 (KH RNA binding domain containing, signal transduction associated 3)
- CPQ (carboxypeptidase Q)
- POTEF (POTE ankyrin domain family member F)
- SNTB1 (syntrophin beta 1)
- TNIK (TRAF2 and NCK interacting kinase)
- CABIN1 (calcineurin binding protein 1)
- TRRAP (transformation/transcription domain associated protein)
- PTCHD4 (patched domain containing 4)
- RPS17 (ribosomal protein S17)
